Organism: Homo sapiens
Source: Enrichr library LINCS L1000 Chem Pert Consensus Sigs
Set type: genes differentially expressed after treatment with a drug or compound
Resource: https://maayanlab.cloud/sigcom-lincs/#/Download

Up-regulated or higher (244):
ACAT2, ACD, ACP1, ADD3, AGT, AK4, ALDH1A3, ALDH6A1, ALDH8A1, ALDOB, ALDOC, ANO1, ANPEP, AOC1, AOX1, APBB2, APOC2, APOM, ARHGAP32, ARL2BP, ASRGL1, ATP5F1D, ATP5MC2, B3GALNT1, B3GNT2,
B4GALT6, BAMBI, BBOX1, BCL3, BHLHE41, BIK, BSPRY, BST2, C1QBP, CA2, CAMK2N1, CAMLG, CAPG, CASP2, CAST, CBFB, CBX3, CCNB1IP1, CCNB2, CCND1, CD9, CDC20, CDCA4, CDH2, CDKN1B,
CGGBP1, CHEK1, CLDN10, CLU, COX4I1, CRAT, CRYL1, CTSV, CX3CL1, CXCL8, CYBA, CYC1, CYCS, DAZAP2, DCPS, DDIT4, DEFB1, DEPTOR, DNAJB1, DNAJC6, EBP, EEF1D, EHF, EIF2S3, EIF3K,
EIF4B, EIF5A, ELP5, ENDOG, ERGIC3, ERMP1, ERP44, ETNPPL, FAM107A, FAXDC2, FERMT1, FEZ1, FGFR4, FKBP5, FOXC1, FXYD6, GABRP, GATM, GLYAT, GMDS, GNA13, GOLGA7, GSTM2, GSTZ1, HAT1,
HBB, HIGD2A, IDH2, IFRD2, IGFBP2, IGFBP5, IMPDH2, ITGA6, KCNJ16, KHDRBS3, KLK10, LAGE3, LAMC2, LAPTM5, LCN2, LGALS1, LMCD1, LSM5, LYN, LYPLA1, MAB21L2, MAMLD1, MEIS1, METRN, MPPED2,
MRPS16, MT1E, MT1H, MT1HL1, MT1X, MTMR11, MYLK, MYO5C, NDRG2, NDUFV1, NEBL, NFIB, NMD3, NPDC1, NPY1R, NUDT21, NUDT9, NUSAP1, OGDHL, OLA1, OLFM4, OLIG2, OXA1L, PABPC4, PAN2,
PBX1, PDCD4, PDE4B, PEG3, PEX11A, PHLDA1, PIK3R1, PIPOX, PIR, PLAC8, PLAT, PLAU, PLPBP, PLS1, PNPLA3, PPIF, PPP2R2B, PRDX2, PRKAR2B, PRKCH, PROM1, PSAT1, PSMB8, PTBP3, PXMP2,
QDPR, RAB4A, RAB8B, RARRES1, RBBP4, RBM34, RBP1, RDX, RELB, RFC4, RIDA, RIPK2, RNASEH2A, RNASET2, RNF128, RNF167, RPL36, RPP14, RPS26, RRAGD, SCD, SCRG1, SEC14L2, SEL1L3, SERPINA3,
SH3YL1, SLC17A3, SLC25A5, SLC37A4, SLC4A1, SLC6A14, SMC2, SORL1, SPATA2L, SPRR3, SRSF1, SUCLG2, SUPV3L1, SYK, TAF9B, TCL1A, TECR, TFDP1, TFF1, TIMP4, TMEM100, TMEM47, TNFAIP2, TNFAIP3, TNFSF13,
TPD52, TRPS1, TSC22D3, TSPOAP1, TST, TUBB2A, UCHL1, UGT2B28, UQCRB, VAT1, VSNL1, ZBTB18, ZFP36L2, ZNF189, ZNF423, ZNF430, ZNF91, ZW10, ZWILCH

Down-regulated or lower (245):
A2M, ABCA8, ABCC1, ABCG1, ABHD6, ACSL5, ADARB1, ADGRF5, AEBP1, AKR1C3, ANOS1, APOBEC3A, APOD, ARNT2, BASP1, BEX3, C1QA, C1R, CA12, CA3, CANT1, CARD8, CASP10, CAV1, CBX1,
CCDC86, CD163, CDC42EP3, CEACAM5, CELSR1, CHI3L1, CIT, CITED2, CKAP4, CKM, CLC, CLEC2B, CLEC5A, CLEC7A, COL15A1, COL1A2, COL3A1, COL4A2, COL4A5, COL6A2, COL6A3, COLEC12, COQ8A, CPB1, CPE,
CRCT1, CSRP1, CXCL10, CYB5R1, CYP1B1, DCN, DDAH1, DEGS1, DENND1B, DLC1, DNAJA3, DNAJB6, DPP4, DPYD, DSP, DUSP1, DUSP2, EGR2, ENO2, ENPP1, EXOC7, EXT1, FAP, FCER1A, FGG,
FGL2, FN1, FZD2, GBP1, GDF15, GNG11, GPATCH8, GPC3, GPER1, GPR65, HK2, HLA-DQA1, HOPX, HPGD, HSPA6, HSPG2, ID1, IFI44, IFI44L, IGFBP6, INSM1, ISG15, ITGAM, JCHAIN, KDM5D,
KIF20A, KIF5B, KLHL41, KPNB1, LAMA4, LAMB1, LMO3, LOX, LPAR6, LPCAT1, LUM, LY6E, LY96, MAGEA3, MAGEA4, MB, MECOM, MEST, MET, MICAL2, MLLT3, MMP1, MMP9, MRTFB, MSMB,
MYL1, MYL2, NCOA2, NDNF, NEDD4L, NEDD9, NEFH, NELL2, NFATC3, NFATC4, NKX2-1, NUP50, NVL, NXN, OAS3, ORM1, P2RY14, P3H2, PAXIP1, PCNA, PCOLCE, PCSK1, PDGFC, PDLIM5, PDLIM7,
PER3, PFKL, PGC, PGGHG, PGRMC2, PHACTR2, PHTF2, PIEZO2, PLA2G2A, PLEKHA5, PLEKHM1, PLXNB2, PLXNC1, POLR2I, PON3, POSTN, PPL, PPP1R13B, PRSS8, PTP4A3, PTTG1IP, QPCT, QSOX1, RETREG1, REV3L,
RFTN1, RHOBTB3, RNF43, RRBP1, RTN2, RUFY3, RXRA, SACM1L, SAMSN1, SCGB1D2, SCGB2A1, SDC2, SELENBP1, SEMA3C, SERPINA1, SERPINH1, SESN1, SEZ6L2, SFN, SFTPA2, SFTPB, SFTPC, SFTPD, SHC1, SIRT3,
SLBP, SLC27A3, SLN, SLPI, SOCS2, SPINK1, SPINK5, SSX1, STAM, STAP1, STAT6, STX3, SV2B, SYT1, TBC1D9, TBCD, TDO2, TENT4A, TENT5A, TES, TFPI2, TGFBI, TIMP1, TMEM158, TMEM165,
TMPO, TNNC1, TNNC2, TPSAB1, TPSB2, TRIO, TTC13, TTN, TUBB6, TWIST1, TYMP, UBE3C, UBQLN2, UGT2B17, USP7, VAV3, WNT5A, ZBTB20, ZEB1, ZNF518A

Gene list: Sertaconazole
